# Δcop1Β Δetv1 5Β Islets GSE70788 2

Organism: Mus musculus
Source: Enrichr library RNAseq Automatic GEO Signatures Mouse
Set type: genes differentially expressed between conditions of a GEO RNA-seq study

Up-regulated or higher (250):
Ffar2, 1700025G04Rik, Apcdd1, Tpd52l1, Cyth4, Wipi1, Anxa4, Cd81, Epha1, Gpr157, AIM1, Man1c1, Gprc5b, S100a13, Nol4l, Gpr45, Fam3c, Slc67a1, Zkscan6, Igsf1, Stx19, Pcolce2, Sypl1, Hunk, 9330159F19Rik,
Zfp488, 1500009L16Rik, Ndn, Tnfaip8, Insl6, Dusp6, Cutc, Abhd17b, Olfm1, Galnt12, Sdcbp, 1110059E24Rik, Tor4a, Hpcal1, Tmem98, Slc1a1, Tmem86a, Wscd1, Aqp3, Kcns3, Gm9821, Klhl36, Rpn2, Gpc4, Pla2g15,
Gprasp3, Pyy, Large1, Ceacam10, Bend5, Ambp, Aldh1a3, Rasgrf2, Sncb, Trim11, Aga, Rwdd1, Slc22a21, Ggh, Msh3, Mppe1, Mpg, C2, Cltrn, Sowahc, Gm9996, Hgfac, Cadps2, Esr1, Tmem116,
Arhgdig, Tubg2, Acads, Parp16, Unc5a, Agbl2, Asap3, Scn2a, Man1b1, Crisp2, Bpgm, Gstt2, Gatm, Ascl1, Scnn1b, Sftpd, Glb1, C1qa, P3h3, Sez6l, Man2b1, Kcnh3, Chid1, Slc39a11, Marchf11,
Fgf9, Sec11c, Tgm3, Limch1, Asic2, Sil1, Scn3a, Shisa2, Amigo2, Dcbld1, Spg7, Dlg1, Qtman, Ell2, Cyp2j6, D630023F18Rik, Haus4, Pgrmc1, Igsf5, Mpp2, Fyb1, Pak1, Dnase2b, Plk2, Bik,
Tmem50a, Plekhb1, BC051628, Uox, Sidt1, Paqr7, Pon3, Paip2b, Plgrkt, Exoc6, Cdk18, Anpep, Vav3, Prdx4, Chpf, Pamr1, Serpini1, Poglut1, Tmed6, Samd13, Ormdl3, Syt13, Itm2c, St3gal6, Scarb1,
BC026585, Ltbp3, Ufsp1, Mr1, Elk3, Tnfsf12, Ppy, Rnf152, Pabpn1l, Zpbp2, Ica1, Erlec1, Tecpr1, Akain1, Ngb, Rabac1, Pygl, Tm4sf20, Snx7, Insm2, Mgmt, Pecr, Msantd3, Tmem192, Prr29,
Cbr4, Lrrc49, Edem2, Cyp4f16, Chgb, GM15440, Mindy1, Wfikkn2, Tafa5, Slc25a13, Slc5a9, Atraid, Ttll1, Pon2, Txndc5, Dapk2, Pcnx2, Gna14, Nucb1, Slc35b3, Tmem40, Arxes1, Slc6a19, Neu2, Pcyox1l,
Serp2, Mcfd2, Triqk, Lrrk1, Pitpnc1, Epha8, Slc2a9, Ccl28, Nr1h3, Cyp17a1, Dgkz, Trim45, Ppp1r42, Cd274, Optn, Ramp2, Slc22a4, Cutal, Slc46a1, Cdo1, Arhgef10l, Ros1, Sema4d, Nenf, Ak3,
Lama3, Hap1, Cpne4, Tmed10, Fzd9, Fuca2, H2-M3, Tle1, Acot12, Ache, Spcs3, Dusp23, Sri, Nucb2, Spc24, Plcb3, MARC2, Ttc21a, Smim14, Scg5, D830039M14Rik, Vapb, Tspan15, Elapor1, Arxes2

Down-regulated or lower (250):
Vipr1, Rab6a, Map7d1, Osbpl6, Slc35b4, Ampd2, Capn9, Tigar, Echdc2, mt-Nd2, BC005537, Zfp92, Zfp422, Nt5c3, Mief1, Slc2a2, Ddx31, Ndrg1, Dcp1a, Cdh8, Mafa, Tle3, Ust, P2ry6, Gad1,
Tmigd3, Ube2o, Xrcc6, mt-Nd1, Slc25a42, Sec23a, St8sia1, Nfic, 2200002J24Rik, Cyp4f39, Zfp866, Pik3c2a, Rimkla, Spc25, Usp35, Trh, H2-Q2, Evi5l, Gng12, Impact, Strip2, Fkbp1b, C2cd4c, Kdm2b, G6pc2,
Nacc1, Etv5, Dpf2, Sytl4, Samd4b, Vps35, Zbtb7c, Fer1l6, Slc3a1, Plxna3, Hsd17b7, Cgn, Ins1, Unc45a, Lpl, Kcnj12, Tollip, Spag5, Olfm4, Zc3h3, Oxct1, Zxdc, Tmc7, Mapkbp1, Sst,
Ivd, Lmx1b, Tcf24, Kalrn, Elk1, Creb1, Nipal1, Carmil3, Cox6a2, Zbtb47, Aacs, Ovol2, Apobec1, Prss53, Fhod3, Zfp365, Rnf186, Erich3, Pbld2, Dnajc24, Rassf8, Rhobtb1, Cbs, Psme3, Sdcbp2,
Anks1, Sec14l1, Erich6, Mlph, Rgs3, B3galt2, Zfp426, Reep2, Selenot, Zfp696, Pfkfb2, Gpd2, Kremen1, L1cam, Ret, Reps1, Bcl6b, Gm21974, Nemf, Stk26, Ttc19, Gpsm1, Hip1r, Naf1, Grhl3,
Ppp6r1, Cop1, Nacad, Frmd5, Mafg, Myo3a, Gnl2, Stxbp1, Lrrc10b, Stxbp5l, B3gnt9, Hdac4, Nqo1, Tat, Ube4a, D5Ertd579e, Pebp1, Hspa12a, Trpm5, Tpcn1, Neurod1, Degs1, Dhrs4, Emid1, Prlr,
Adam32, Nphp4, Slc4a7, Shc2, Atp2a2, Tmem215, Fhdc1, Grk5, Zim1, Dgkh, Cep192, Rnf6, Npr1, Elavl4, Sec22c, Cttnbp2, Tmem121b, Cplx3, Pip5k1a, Stk38l, Ero1b, Tmem65, Cdc14b, Nup98, Ppm1b,
Gtpbp1, Rnf185, Itgad, Avil, Tifa, Acaca, Smpd2, Sack1g, Dapl1, Mpp7, Mat1a, Gnai3, Cpeb1, Bicd2, Fabp3, Fyttd1, Tubb3, Brsk2, Tnfrsf9, Gm12397, Cemip, Cdk8, Taf9, Pstpip2, Zbtb35,
Ranbp3, Insyn2b, Pi4k2a, Hspb6, Hycc1, Ripk1, Gm6206, Coa7, Gm15681, Nxph3, Prnp, Agt, Kcnq4, Anks4b, Slc23a4, Agpat3, Pgap1, Pacc1, Mphosph9, Pgap6, Ttc28, Ctnnbip1, Pdlim5, Ets2, Maob,
Kmt5a, Gm29427, Atp4a, Sh3kbp1, Shisal2b, Orc6, Rab7, Gjd2, Phactr1, Ctnnal1, Nfkb2, Uck2, Ubap2l, Kcnk13, Glul, Kyat3, Ptpn2, Tenm2, B3gat1, Ntrk3, Fitm2, Rbp3, Zmiz2, Larp1b, Utp25

Study: GSE70788
